CPC017 A549 24H-sb 222200-10.0
Homo sapiens, Enrichr library LINCS L1000 Chem Pert

Set type: genes differentially expressed after treatment with a drug or compound
Resource: https://clue.io/

Up-regulated or higher (48):
- TGM4 (transglutaminase 4)
- FBXO24 (F-box protein 24)
- NCKAP1 (NCK associated protein 1)
- NR0B2 (nuclear receptor subfamily 0 group B member 2)
- ACHE (acetylcholinesterase (Yt blood group))
- KNG1 (kininogen 1)
- STAMBP (STAM binding protein)
- DECR2 (2,4-dienoyl-CoA reductase 2)
- NRIP3 (nuclear receptor interacting protein 3)
- NPFF (neuropeptide FF-amide peptide precursor)
- CD8B (CD8 subunit beta)
- LIMCH1 (LIM and calponin homology domains 1)
- IL6ST (interleukin 6 cytokine family signal transducer)
- HADHB (hydroxyacyl-CoA dehydrogenase trifunctional multienzyme complex subunit beta)
- ACTL7A (actin like 7A)
- ARSD (arylsulfatase D)
- WASHC3 (WASH complex subunit 3)
- ITSN1 (intersectin 1)
- PARD3 (par-3 family cell polarity regulator)
- CACNA1G (calcium voltage-gated channel subunit alpha1 G)
- GYG2 (glycogenin 2)
- TGFB2 (transforming growth factor beta 2)
- PPP1R26 (protein phosphatase 1 regulatory subunit 26)
- RPAIN (RPA interacting protein)
- ZNF512B (zinc finger protein 512B)
- CYP2E1 (cytochrome P450 family 2 subfamily E member 1)
- CDK10 (cyclin dependent kinase 10)
- KRT31 (keratin 31)
- BRD3OS (BRD3 opposite strand)
- CRELD2 (CRELD disulfide isomerase 2)
- NR0B1 (nuclear receptor subfamily 0 group B member 1)
- ZNF10 (zinc finger protein 10)
- PSG3 (pregnancy specific beta-1-glycoprotein 3)
- WWC2 (WW and C2 domain containing 2)
- CDH6 (cadherin 6)
- CNDP2 (carnosine dipeptidase 2)
- PDIA5 (protein disulfide isomerase family A member 5)
- ADCY9 (adenylate cyclase 9)
- CA12 (carbonic anhydrase 12)
- CD47 (CD47 molecule)
- IDS (iduronate 2-sulfatase)
- ATP6V0C (ATPase H+ transporting V0 subunit c)
- SMAD3 (SMAD family member 3)
- CIB2 (calcium and integrin binding family member 2)
- FRMPD4 (FERM and PDZ domain containing 4)
- GLO1 (glyoxalase I)
- MEAK7 (MTOR associated protein MEAK7)
- PPP1R14B (protein phosphatase 1 regulatory inhibitor subunit 14B)

Down-regulated or lower (42):
- HEG1 (heart development protein with EGF like domains 1)
- ARPP19 (cAMP regulated phosphoprotein 19)
- USP6NL (USP6 N-terminal like)
- CCDC181 (coiled-coil domain containing 181)
- ZNF839 (zinc finger protein 839)
- EAPP (E2F associated phosphoprotein)
- CCDC33 (coiled-coil domain containing 33)
- ZNF83 (zinc finger protein 83)
- HNRNPH2 (heterogeneous nuclear ribonucleoprotein H2)
- ZMIZ1 (zinc finger MIZ-type containing 1)
- AAGAB (alpha and gamma adaptin binding protein)
- CDC14B (cell division cycle 14B)
- CNTLN (centlein)
- ANKRD12 (ankyrin repeat domain 12)
- ERAP1 (endoplasmic reticulum aminopeptidase 1)
- DCHS2 (dachsous cadherin-related 2)
- CGREF1 (cell growth regulator with EF-hand domain 1)
- SMC3 (structural maintenance of chromosomes 3)
- ZPBP (zona pellucida binding protein)
- BAHCC1 (BAH domain and coiled-coil containing 1)
- POLR1HASP (POLR1H antisense, pseudogene)
- NUP93 (nucleoporin 93)
- ERG (ETS transcription factor ERG)
- ZSCAN12 (zinc finger and SCAN domain containing 12)
- COBLL1 (cordon-bleu WH2 repeat protein like 1)
- ZNF862 (zinc finger protein 862)
- PLA2G15 (phospholipase A2 group XV)
- ZNF821 (zinc finger protein 821)
- UBE3C (ubiquitin protein ligase E3C)
- ZNF91 (zinc finger protein 91)
- DDR2 (discoidin domain receptor tyrosine kinase 2)
- DCPS (decapping enzyme, scavenger)
- EP300 (EP300 lysine acetyltransferase)
- CHN2 (chimerin 2)
- BCAT2 (branched chain amino acid transaminase 2)
- ENPP1 (ectonucleotide pyrophosphatase/phosphodiesterase 1)
- ZYX (zyxin)
- RPP38 (ribonuclease P/MRP subunit p38)
- ARTN (artemin)
- EHMT1 (euchromatic histone lysine methyltransferase 1)
- GP2 (glycoprotein 2)
- CCDC40 (coiled-coil domain 40 molecular ruler complex subunit)
